TCF7L2 SIRNA PANC1 HUMAN GSE63776 RNASEQ DOWN
Homo sapiens, ChEA3 benchmark signatures

Content: genes that go down after a single transcription factor is knocked out, knocked down or overexpressed (GEO study)

Genes (226):
SLC7A5, HMMR, GBF1, RPS16, RPL11, CLTA, SPTBN1, LRRC58, CCN2, LIMA1, PSMD3, EPHA2, CBX3, TNFAIP2, CCDC50, PLAU, KLHL4, NUCKS1, YAP1, TAX1BP1, KMT5A, PCBP2, PSMA1, TTC1, HSPA9,
PRKAG2, FSCN1, KRT18, PRDX1, ASPH, NCKAP1, HSPG2, HSP90AB1, HIPK2, BCL2L1, RASSF3, UPP1, DEPDC1, OGT, IPO7, NFE2L3, AAMP, VASP, RCC2, ITPRID2, AZIN1, YES1, HMGN2, SET, NUP98,
DVL3, APC, RPS7, RPL6, GARS1, RANGAP1, PAFAH1B1, LGALS8, PRDX3, ENO1, XPO5, BTF3L4, ITGAV, MYOF, UBE2S, TDG, IGF2BP3, CDC42BPB, NCAPD2, SEC14L1, SUMO2, MT-CYB, TMBIM6, YWHAG, FYTTD1,
EHD4, TFRC, RBMS1, LPGAT1, FAT1, NFKB2, BAZ2A, ERGIC1, WEE1, SERPINE1, ALDOA, AHNAK, NUP188, IGF1R, YKT6, SAR1A, SLC7A11, MBNL1, AXL, SMG5, SON, KIRREL1, FTH1, HP1BP3, DESI2,
NQO1, VAMP3, PTTG1IP, NLN, TXNRD1, GLUD1, FEZ2, NUS1, WDR26, FOSL1, SLC7A1, TCOF1, LGR4, AJUBA, VIM, KRT8, SYPL1, ACTN4, MYL12B, LARP1, TUBA1B, CTNND1, CDK6, CSNK1A1, EFHD2,
NFE2L2, PSMD2, SEMA4B, G3BP1, MYO5A, GPRC5A, RRM2, DLG5, SAMD4B, FTL, NPC1, FLII, LNPEP, WASF2, TOMM22, CTNNA1, SDC4, RBBP4, TMEM167A, YWHAB, SSX2IP, NUP50, ATP2A2, SEC23B, RFLNB,
G6PD, BCL9L, VCP, ANKRD11, PSMD11, ACTR2, EIF2S2, DDI2, STK40, PPP2R1B, RAB7A, ATL3, ATP6V1G1, MT-CO3, TACC3, SLC22A5, UHMK1, PRRC2A, AP2B1, GLRX3, SDC1, LMNA, CRIM1, CDC42, H3-3B,
SLC26A2, LIFR, ARHGAP19, BPNT2, OGA, SRXN1, ASXL2, PSMC4, CDC20, PDHX, SMARCD1, GSPT1, MT-ATP6, USP12P1, SQSTM1, HMGA2, ATF5, RNASE12, ST13, TGOLN2, SEPTIN9, MT-ND4, PAK4, KIF23, AVL9,
H2AX, VCL, DDX21, POLR2D, TPM3, AGO1, U2SURP, SMC4, EIF4G2, WTAP, EBNA1BP2, CEP170, CMPK1, RPL4, CCN1, GAPDH, COX7C, CCNB1, VTA1, TMPO, TVP23B, NUDT21, TPX2, INF2, SPATS2L,
ABCC1
